# EPS15

Organism: Homo sapiens
Source: Harmonizome dataset CM4AI KOLF21J CRISPRi Gene Perturbation Atlas
Set type: gene perturbation
Association: gene-gene perturbation associations by differential expression of gene A following perturbation of gene B
Measurement: gene expression by RNA-seq

epidermal growth factor receptor pathway substrate 15. This gene encodes a protein that is part of the EGFR pathway. The protein is present at clatherin-coated pits and is involved in receptor-mediated endocytosis of EGF. Notably, this gene is rearranged with the HRX/ALL/MLL gene in acute myelogeneous leukemias. Alternative splicing results in multiple transcript variants encoding distinct isoforms. [provided by RefSeq, May 2009] (NCBI Entrez Gene Database, 2060)

Increased expression (265):
PTGS1 DEFB131B BOLL MGAM HTR6 SMIM36 RNASE6 PLEK2 RAMP3 BHLHE40 GMFG CLEC5A EPGN EMILIN1 TMPRSS11F FER1L6 ETV2 ERICH6B ANXA2R GRAP2 SLC16A11 LIPH TEX38 CYP3A43 LRRN4
ASCL2 ZBTB42 TEX35 MYH13 GALP PRR29 CKM LDHC SLC25A18 HTR4 RHOXF2 VCX GPAT2 FAM9B SLCO1C1 ACADL OR5A2 GGN TMEM221 DNAH8 GPT NXF2 SAA1 PPP1R3A SGCG
ATP2B3 PADI1 OOSP1 HRG OVOL1 ATP13A4 CD1C MS4A4A OR2AG1 TMEM100 COLEC10 PAX9 SLC15A5 CEP295NL ZSCAN5B PDZD9 ADTRP ANKRD22 PPBP AKR1C2 UGT1A8 CTRL OR2B6 SLC26A1 CELF3
SLC30A4 CARD16 SHCBP1L NEUROG3 SRL ADAT3 LRRIQ4 HBD HHEX ATOH1 SLC39A12 XPNPEP2 UMODL1 MYOM3 GIMAP4 SPATA31H1 ADGB TNFRSF13B HAS1 NOTUM SPNS2 MYO1A FIBIN SPATA9 FGA
SP6 ITGB2 MXRA5 TPPP3 VEGFD HTR1B PDCD1LG2 ASTL KLK7 P2RY13 ZNF728 VWA3B IL40 ISL1 TEX19 CHI3L2 HAO2 GNGT2 ANKRD40CL GSTA2 PCDHAC2 LAMB3 DKK1 FKBP1C DRC1
EXOC1L BTG4 GOLGA8M CIMIP2C OPTC LINC02268 CABCOCO1 IP6K3 SEL1L2 TCAP UBE2L5 C20orf204 OR13G1 C1orf105 RAMACL ITGB7 CHAT OR2T8 ACSM1 PRND TCF21 HCAR1 CYP19A1 TBPL2 SPTBN5
PKD2L1 FOXN4 TARM1 FKBP6 C1QA PSORS1C1 EPO POU3F2 POU3F3 MAEL TREX2 KCNK3 SRRM1 ZNF703 ZAR1 CAMK2A ADAM7 HAVCR1 SULT2A1 SERINC4 SLC6A13 PAGE4 MAB21L3 COX6A2 NOX1
NOX3 KLHL1 KCNS2 CLRN2 RAG2 QNG1 PTGIR RBM25 C1QTNF2 ADAMTS18 ADGRD1 AHSP NR2C2AP CDKL4 MRPL22 TTC12 RCC1L FSBP ANKRD29 RTCA TNRC6A PLXNB2 CSTL1 SLITRK1 SLC35D3
CSDC2 DDX31 YME1L1 NUDC MBTD1 RPGR FNBP4 ADRA2C PSMD1 ATG2B FOCAD PRR16 OR52N2 PSMA5 NOC2L EP300 H2BC17 CCDC172 PEX5 ATXN1L VLDLR KATNAL1 KLK8 NUDT12 NECAB1
DPYSL2 ZNF860 EBNA1BP2 TMTC1 HMGB1 B4GAT1 ENTREP2 CCDC71L FOXK2 GNPDA2 NHS GTF2IRD1 HYAL3 FLAD1 CDK5R1 SCYL2 CNEP1R1 BEST2 CCNB1IP1 CLPX AHNAK NCKAP5L CTSO FLRT3 HJV
NAT1 PLCXD3 GNL2 SMOC1 OXSM C16orf86 CRIP2 MMD2 MOB3C TBC1D5 MSANTD4 PPIF NDUFA1 CEP152 SNRPD2

Decreased expression (143):
PTCH2 OSCP1 GDF15 DOK1 CHST13 DCDC2B PILRA KCNE3 MINAR2 RAC3 FGFR3 PFKL WDR41 CDC42BPA MYO18B CATSPER4 ACTA1 PHKA2 GPD2 CYB561A3 LRRC20 BEND3 ZNHIT6 BCL2L10 ICAM5
GLB1L HCST GC MOGAT3 MROH6 SETSIP CAPS LRRC71 IRX5 SPON2 CIITA FLT3LG SLC22A25 AGA-DT LCAT UBE2QL1 FGF23 SLC5A9 LRRTM2 TRIM17 MUC6 NOD2 APLN DUSP15 BMP8B
MIA AMDHD1 TMIGD2 SHOX RASGRP3 MSMP ANKRD42-DT TTBK1 VILL GCOM1 HUS1B FAM209A PCDHGA7 PDZRN4 SLA PTGDS KLHL10 GSDMA MEIS1 BOD1 SMPD3 XPO5 ARFGAP3 PRR7 CCNL2
TRIM27 ACSL4 LIG4 PPCDC CYP1B1 ZNF221 GPR37 SCN7A EXOC3L2 PYGB CATSPERQ LMOD1 IFI27 JADE1 AEBP2 FBN2 KCTD7 ZNF652 FBXO46 CARHSP1 CCDC112 NSF ACSL3 SPATA33 SLC61A1
RNF214 C1QTNF6 CAPN1 ANKS1A MAN2B2 PFDN5 ADGRB1 CUZD1 RAD54B GNG11 ARAP1 PLPP2 TCF3 SPAG16 LPAR2 CTNS AKR7A2 ERF DDHD2 KLHL26 RASA1 VASN GUCY1B1 LDAH DPH1
GALNT8 C2CD2L GRHL2 ZNF540 HECTD4 UBXN2A SPSB1 MNT FBH1 MAP1LC3B2 IL12RB2 EFEMP1 DPP4 RABEP1 CCT6B TSC22D1 ZNF302 LRIG2
